CPC006 HCC515 24H-BRD-K15563106-177.6
Homo sapiens, Enrichr library LINCS L1000 Chem Pert

Set type: genes differentially expressed after treatment with a drug or compound
Resource: https://clue.io/

Up-regulated or higher (10):
ASRGL1, NALF2, PTK2B, STX1A, TRIM13, ZNF839, ZNF84, ZNF93, ZNRF4, ZP2

Down-regulated or lower (11):
GRN, AKT1, TP53BP2, CDKN2D, GYG2, AMD1, AKR1C1, HAUS7, COL10A1, IL16, ADRA1A
